# 8d chlormezanone

Organism: Rattus norvegicus
Source: Enrichr library TG GATES 2020
Set type: genes differentially expressed in rat or human cells and tissues after a compound
Resource: https://toxico.nibiohn.go.jp/english/

Genes (202):
Abcc3, Ablim1, Acad9, Acat2, Dap, Acot4, Acsm5, Acss2, Adgrg2, Adh4, Adora2b, Afmid, Agpat3, Agxt2, Akr7a3, Aldh1a1, Aldh1a7, Aldh1l1, ALDR5, Ano10, Anxa7, Apoa4, App, Por, Asb5,
Asns, Atp5if1, Atp9a, Bcl3, Bkgd, Borcs8, Bphl, Bscl2, Btg2, C8h11orf65, Ca2, Ca3, Cavin3, Cbr4, Ccdc127, Ccdc6, Cd14, Cdc20, Cdh13, Cds1, Cers6, Cimap1b, Comtd1, Cpt2, Crat,
Crem, Cryl1, Csad, Cyfip2, Cyp1a2, Cyp26a1, Cyp3a23-3a1, Cyp4a8, Cyp51, Dact2, Ddc, Decr1, Dock11, Dpt, Dsc2, Ebna1bp2, Ebpl, Ech1, Eci1, Ednra, Ehhadh, Lbp, Eif4ebp1, Entpd5, Ephx1, Fan1,
Fbxo46, Fcrla, Fdft1, Fzd4, Gabarapl1, Gadd45g, Gclm, Gde1, Glyatl2, Gsr, Gstm1, Gsta3, Gstm2, Gsta4, Gstm3, Gstm4, Gstp1, Gstt3, Hadhb, Hibch, Hnrnpa1, Hs2st1, Hsdl2, Hspb8, Inhba, Inmt, Ip6k2,
Krt6c, Kxd1, Kyat1, Lao1, Ldhd, Letm1, Lgsn, LOC102549203, LOC102555472, LOC134484068, Lox, Lpl, Ly6al, Mafb, Manba, Mcoln1, Mcrip2, Me1, Meox2, METTL7A1, Mgll, Mgst2, Mlec, Mmd2, Mmp24,
Mt2, Mup4l1, Nap1l1, Nbn, Nox4, Npas2, Nqo1, Nrep, Obp3, Olr59, Onecut1, Pak3, Pclaf, Pdcl3, Phgdh, Plin3, Pmm1, Pmvk, Popdc3, Pou2f2, Ppp2r2b, Prune1, Ptgr1, Ptpn3, R3hdm2,
Rab30, Rbm39, Rcan2, Reep5, Reep6, Retreg1, Rimkla, Rras, RT1-Da, S100a8, S100a9, Sez6, Sgk1, Sik2, Slc13a4, Slc22a8, Slc24a2, Slc35e3, Slco1a4, Slco1a6, Smpd3, Snap23, Specc1l, Sri, Stac3,
Sult2a6, Sumf2, Timm10b, Tkt, Tm7sf2, Tmcc2, Tmem14c, Tmem97, Trib3, Tsx, Ttk, Ugt2a1, Ugt2b1, Ugt2b34, Ugt2b34l1, Vegfb, Vnn1, Vom1r100, Vwa8, Wdfy1, Wdr18, Zdhhc2, Zfp422, Zpr1
